JS-K
Homo sapiens, Enrichr library LINCS L1000 Chem Pert Consensus Sigs

Set type: genes differentially expressed after treatment with a drug or compound
Resource: https://maayanlab.cloud/sigcom-lincs/#/Download

Up-regulated or higher (247):
TMEM45A IFIT1 CPM GPM6B TRAF5 PPA1 SERPINB2 IER5 PPM1H ECM1 MT1X AOC1 PRODH MLPH TPBG TAGLN2 EYA2 LSM3 CACNA2D2 NUP210 GPI TFRC IFITM2 LY6E EIF5A
TOR1A ERP29 BDKRB1 SERPINE2 CST7 CACYBP WFDC2 GREB1 TNFAIP3 PRAME IDO1 DNAJA3 CRISP3 ENO1 DEPTOR USP6NL BAMBI MT1M SERPINH1 FBP1 FSD1 STC2 AMMECR1 S100A11 GGT1
MT1G RAB17 MCL1 ESR1 DBI GNLY PLOD2 ARPC1B CCN5 MT1F OASL RIDA IL7R IFITM1 NKG7 KRT18 SHC1 AK4 CAPG NRCAM AZU1 ESRP1 LOX P4HA1 GCH1
PPP1R15A FOLR1 IFITM3 MT1HL1 GDPD3 GBE1 LIF FXYD3 DNAJA1 IL32 S100A13 IER3 S100A8 CAMP PGAM1 POLR2L EDF1 NPDC1 SLCO3A1 VAMP8 HSPB8 PADI2 PPP2R5E ISG15 DNAJB1
AMIGO2 CYBA UVRAG RPL26 HSPB1 ADCY7 SORT1 ECHDC2 QSOX1 CEACAM6 IFIT2 PPFIA4 HPGD TRH MT1E KRT19 CFB TNNT1 RASGRP1 IL1B PENK LCN2 PYCARD SELENOW LSR
ALOX5AP SLC75A1 ARPC3 XCL1 KRT23 TSPAN4 TFPI2 HSPA5 NIP7 MMP7 CSTA CRELD1 RHOBTB3 PPP1R1A MMP9 VLDLR RPL10 TATDN2 S100A9 SLC39A8 XBP1 P3H2 KRT8 PAK1 MBP
SEL1L3 PSTPIP2 CBLB LGALS1 CSRP1 RALA PDIA3 SCGB2A1 PDIA6 RIPK2 SEMA4A TARP DLK1 CCL5 HSPA6 NETO2 AKR7A2 NQO1 LAMTOR5 HSPA1A XAF1 IL17RB ZNF586 POLR2I GGTLC1
CDV3 ADAP1 CXCL8 CEACAM1 PKM SLC7A5 PLAUR GOLGA8A RPS27L TNFAIP6 PTGES ANXA6 PODXL FOSB FOS CTSW CA12 STC1 CAPN3 HILPDA IL1A KLRG1 INSIG1 MYL12A TYMP
EMC3 CTSG RGS10 PTX3 PIP4K2A PCBD1 TRIP6 MSX1 MYC BST2 MREG NMRK1 RNF167 BSPRY SLPI PLK2 P2RX5 MT1H ZNF165 POSTN TSEN2 SAT1 HERPUD1 CRABP1 HPRT1
ISG20 SLC2A3 PPL OBSL1 GLRX TACSTD2 STK26 HSPA8 IRX5 NENF LGALS3BP C1R HK2 SOX17 PDZK1IP1 QPRT MANBA IL6 FAM162A EREG CYB561 DDOST

Down-regulated or lower (246):
TCF4 BCHE DEPP1 ZSCAN18 SETBP1 RHOB AKAP12 CXADR CASP10 PUM1 LEF1 JPT1 SPON2 UBQLN2 LDLRAD4 USP7 MAGEA1 EPHA3 TM4SF20 CDH17 KLHDC2 C1QTNF3 EPS8 RCBTB1 KIF5B
ADAM9 ABHD2 SMARCC2 ASPM DIP2C PANK3 ARHGAP12 MAF MAGEA6 KCTD12 GNA11 ASPN CD93 UST CAV2 NID1 UBE2C ABHD3 MAGED1 CD55 ALCAM TBL1XR1 ETV1 SPARC MPP1
MAPKAPK2 SOX4 LIMCH1 EFR3A PLSCR4 GSTT1 BRD8 INHBB CDK19 NLGN4X KDM3B WLS PCDH9 TLE4 ZMYM2 TMSB15A PPP3CA MMP10 NXN TMX4 HHEX FYN SNCAIP MLXIP RIN2
ABAT RGCC TXLNA CPS1 ALDH1A1 F5 ZEB1 DUOX2 HOXC6 PSMD11 CD36 MEN1 IGFBP5 PALLD REG3A BTBD3 DSC3 CYP3A5 JAG1 SLC9A6 COLEC12 PCMTD2 SELENOP TMEM131L GAS1
ATG3 MSLN ALOX5 ZBTB18 RUFY3 APOD FOXN3 PRKCA FABP4 CCDC28A PCK1 ZCCHC24 ARHGEF10 CSTF2T RAB2A CPA3 KIF13B FGFR1 ADGRF5 MAFB GSTA4 MAGEA12 GOLM1 SEL1L NID2
FN1 CNN3 ANOS1 RHOQ MZB1 SI KIDINS220 RBBP4 TGFBI TMEM100 EZH2 ARHGAP29 B4GALT6 ACACA QPCT TLR4 GIMAP4 PLEKHM1 SPON1 ACSL1 NR2F2 CTDSPL SPARCL1 TRIM9 POU2AF1
LYZ KAT6A RGS5 MLLT11 GPRC5B ATP1B1 LRRC59 SMPDL3A STK32B MTUS1 RANBP6 TM4SF4 PRKDC SYNRG PSD3 CD14 PXMP2 TCF12 UCHL1 KCNN2 MFAP5 CHST2 SLF2 MAGEA3 GNG12
NBEA COL11A1 SMAD1 SASH1 LAMA4 SYNM MCOLN1 BGN MAGEA4 HBB DHRS11 CALU SOX11 RTN1 RAG1 HMG20B VCAN ARHGEF40 CCNG2 SRPX NPTX2 MUC4 NUP85 TM9SF3 ITPRID2
CHERP MARCKSL1 TTC3 EGR2 FZD7 SCRG1 ZKSCAN1 MYLK CALD1 VSNL1 HEY1 ITGA6 PCGF2 SNX7 LBR ECI2 PTPRZ1 ATP10D FHL1 CCN2 MCAM EMILIN1 EYA1 CLCA2 TSPAN8
NPEPL1 SLC35A5 MGP CHST15 CTNND1 TMEM255A PLA2G2A SDC2 MTF2 C5AR1 MS4A4A SERINC5 CIAO3 MSMB GLUD2 PCNA UCP2 DCHS1 FAM13A SPTBN1 STON1
